Set: Baicalin_NCI-H2122
Species: Homo sapiens
Database: Harmonizome dataset Tahoe Therapeutics Tahoe 100M Perturbation Atlas
Description: Baicalin perturbation in NCI-H2122 cell line (Tahoe Therapeutics)
Set type: drug perturbation
Association: gene-drug perturbation associations by differential expression of gene following drug perturbation
Measurement: gene expression by RNA-seq

Increased expression (100):
LAMB3, GRB10, EGFR, KRT17, GBE1, HDAC9, DDX60, ISG20, CDK6, LAMC2, SMURF1, OGA, EHBP1, SERPINE1, ZC3HAV1, SMYD3, AK1, ARHGAP21, IMMP2L, KMT2C, CD55, AHNAK, BACE2, SLC38A1, P4HA1,
APP, AEBP2, TRIP12, JMJD1C, BMAL2, TAF15, ZBTB20, TPT1, ZNFX1, CLIP1, ASAP1, MAP4K4, NR3C1, FLNB, ITGA2, ITGB1, KTN1, CMIP, JMY, BRD4, RND3, HERC4, IGF2BP2, NDRG1, RIGI,
CANX, BRD2, CHD4, CDCP1, ASPH, OASL, HS6ST3, RNF103-CHMP3, PRKCA, PLOD2, PLEKHA5, ABHD17C, TNRC6A, RBM6, NAP1L1, MYOF, NEBL, RALGPS2, HECTD1, TCF7L2, ZSWIM6, VEGFA, MED13, PFKFB4, TMEM165,
YEATS2, ABL2, ARHGAP12, HLA-B, MAGI2, FNDC3A, LIMA1, MLLT3, ANKIB1, TENT5A, TMPRSS4, ADAM9, HMGA2, ARHGAP26, HOOK2, ARPC2, ZNF638, MXD1, MTDH, NSMCE2, SLC2A3, EFNA5, PITPNC1, RBPJ, IFIH1

Decreased expression (100):
- GAPDH (glyceraldehyde-3-phosphate dehydrogenase)
- MGAT5 (alpha-1,6-mannosylglycoprotein 6-beta-N-acetylglucosaminyltransferase)
- AKAP12 (A-kinase anchoring protein 12)
- VMP1 (vacuole membrane protein 1)
- CSNK1A1 (casein kinase 1 alpha 1)
- HSP90AB1 (heat shock protein 90 alpha family class B member 1)
- GPC6 (glypican 6)
- POTEF (POTE ankyrin domain family member F)
- ELL2 (elongation factor for RNA polymerase II 2)
- UBE2D3 (ubiquitin conjugating enzyme E2 D3)
- NEDD4L (NEDD4 like E3 ubiquitin protein ligase)
- SETD5 (SET domain containing 5)
- ANKRD17 (ankyrin repeat domain 17)
- YWHAB (tyrosine 3-monooxygenase/tryptophan 5-monooxygenase activation protein beta)
- ERN1 (endoplasmic reticulum to nucleus signaling 1)
- HSPA5 (heat shock protein family A (Hsp70) member 5)
- FN1 (fibronectin 1)
- STAU1 (staufen double-stranded RNA binding protein 1)
- DDIT4 (DNA damage inducible transcript 4)
- RPS4X (ribosomal protein S4 X-linked)
- KMT2E (lysine methyltransferase 2E (inactive))
- FTL (ferritin light chain)
- DNAJC5 (DnaJ heat shock protein family (Hsp40) member C5)
- KDM2A (lysine demethylase 2A)
- COPA (coat protein complex I subunit alpha)
- NAMPT (nicotinamide phosphoribosyltransferase)
- SLC7A2 (solute carrier family 7 member 2)
- RNF19A (ring finger protein 19A, RBR E3 ubiquitin protein ligase)
- TAOK3 (TAO kinase 3)
- ARF1 (ARF GTPase 1)
- TMEM41B (transmembrane protein 41B)
- PPP6R3 (protein phosphatase 6 regulatory subunit 3)
- CBFA2T2 (CBFA2/RUNX1 partner transcriptional co-repressor 2)
- IGFBP3 (insulin like growth factor binding protein 3)
- PIBF1 (progesterone immunomodulatory binding factor 1)
- NCOA3 (nuclear receptor coactivator 3)
- RLF (RLF zinc finger)
- CDC73 (cell division cycle 73)
- PDE10A (phosphodiesterase 10A)
- DST (dystonin)
- AFF1 (ALF transcription elongation factor 1)
- HIVEP3 (HIVEP zinc finger 3)
- SYNGAP1 (synaptic Ras GTPase activating protein 1)
- HNRNPC (heterogeneous nuclear ribonucleoprotein C)
- EIF3E (eukaryotic translation initiation factor 3 subunit E)
- SF3B2 (splicing factor 3b subunit 2)
- USP53 (ubiquitin specific peptidase 53)
- UBA6 (ubiquitin like modifier activating enzyme 6)
- CXCL8 (C-X-C motif chemokine ligand 8)
- CTNND1 (catenin delta 1)
- GSK3B (glycogen synthase kinase 3 beta)
- BIRC6 (baculoviral IAP repeat containing 6)
- ANXA2 (annexin A2)
- RPL31 (ribosomal protein L31)
- ARIH1 (ariadne RBR E3 ubiquitin protein ligase 1)
- ZFAND3 (zinc finger AN1-type containing 3)
- FAM13B (family with sequence similarity 13 member B)
- ACSL3 (acyl-CoA synthetase long chain family member 3)
- EIF3H (eukaryotic translation initiation factor 3 subunit H)
- ABTB2 (ankyrin repeat and BTB domain containing 2)
- OXSR1 (oxidative stress responsive kinase 1)
- WAC (WW domain containing adaptor with coiled-coil)
- MAML2 (mastermind like transcriptional coactivator 2)
- INPP4B (inositol polyphosphate-4-phosphatase type II B)
- PRRC2C (proline rich coiled-coil 2C)
- INTS6 (integrator complex subunit 6)
- MYL12B (myosin light chain 12B)
- CERS6 (ceramide synthase 6)
- KIF5B (kinesin family member 5B)
- SEPTIN7 (septin 7)
- PIK3CA (phosphatidylinositol-4,5-bisphosphate 3-kinase catalytic subunit alpha)
- SRPK2 (SRSF protein kinase 2)
- TNFRSF10B (TNF receptor superfamily member 10b)
- YWHAE (tyrosine 3-monooxygenase/tryptophan 5-monooxygenase activation protein epsilon)
- UBR3 (ubiquitin protein ligase E3 component n-recognin 3)
- LCORL (ligand dependent nuclear receptor corepressor like)
- SMAD2 (SMAD family member 2)
- HMGCS1 (3-hydroxy-3-methylglutaryl-CoA synthase 1)
- RPL26 (ribosomal protein L26)
- RPS6 (ribosomal protein S6)
- NKD1 (NKD inhibitor of Wnt signaling pathway 1)
- DIAPH1 (diaphanous related formin 1)
- KLF6 (KLF transcription factor 6)
- OSMR (oncostatin M receptor)
- RPLP1 (ribosomal protein lateral stalk subunit P1)
- TENT2 (terminal nucleotidyltransferase 2)
- ZNF292 (zinc finger protein 292)
- RPL7 (ribosomal protein L7)
- RUNX1 (RUNX family transcription factor 1)
- ADNP (activity dependent neuroprotector homeobox)
- PNRC1 (proline rich nuclear receptor coactivator 1)
- RPS27A (ribosomal protein S27a)
- HNRNPD (heterogeneous nuclear ribonucleoprotein D)
- SEC24A (SEC24 homolog A, COPII component)
- ACTR2 (actin related protein 2)
- HELZ (helicase with zinc finger)
- FTH1 (ferritin heavy chain 1)
- ZMYND8 (zinc finger MYND-type containing 8)
- URI1 (URI1 prefoldin like chaperone)
- MTREX (Mtr4 exosome RNA helicase)
